TUB
Homo sapiens, Harmonizome dataset CM4AI KOLF21J CRISPRi Gene Perturbation Atlas

tubby bipartite transcription factor. This gene encodes a member of the Tubby family of bipartite transcription factors. The encoded protein may play a role in obesity and sensorineural degradation. The crystal structure has been determined for a similar protein in mouse, and it functions as a membrane-bound transcription regulator that translocates to the nucleus in response to phosphoinositide hydrolysis. Two transcript variants encoding distinct isoforms have been identified for this gene. [provided by RefSeq, Jul 2008] (NCBI Entrez Gene Database, 7275)

Set type: gene perturbation
Association: gene-gene perturbation associations by differential expression of gene A following perturbation of gene B
Measurement: gene expression by RNA-seq

Increased expression (229):
CFHR3, OR2J3, OR2J2, KCNJ8, KCNJ9, PAX2, OPRL1, ASPA, TNFSF10, SLC23A1, CSTL1, CXorf65, TBX15, TMPRSS11E, ABCC9, CD5, OR1I1, CELF6, ZFP57, GFRA4, SLC35G6, UPB1, PECAM1, GNAT3, RGPD4,
ACADL, DBH, OR6B1, IRX4, IRX5, OR14A2, CEACAM20, MMP10, TAS2R46, FXYD2, KRTAP5-2, OR6J1, OCM2, SHE, MUC20, TRPC5OS, CPLX3, GYS2, OR2B11, LDHC, KIAA1755, PPP1R3G, SPMIP10, KRT81, TAF9B,
PDC, TSPAN8, SPATA25, HNF1A, PXDC1, BEST3, LRRC73, MYH7, HBG2, GBP1, PNMA6F, CTXND1, PVALEF, DEFB131B, RNF227, AJM1, VSIR, STING1, HAO2, FGFBP1, DDTL, BLNK, CHRD, NXPE1, TRIM68,
C1orf87, DMP1, RAB44, OR4N2, IL36G, OR2A1, IL31RA, PSAPL1, IDO2, C9, PRR4, INSRR, KLRF1, SLAMF1, LEF1, S1PR1, SCRT2, OR2AT4, CES3, CLDN34, KCNF1, CPA2, TRIM50, TBXA2R, DRD3,
PCDHGA4, PCDHGA2, TEX19, KLK12, PRPH, F2RL3, OLFML1, GOLGA6A, HSD17B13, ADORA3, QNG1, LCN1, C2orf66, MAP3K19, MKRN2, ERICH6B, SLC32A1, ISL1, LENEP, TBX1, CA5A, PSG1, QRFP, ORM2, SLC36A3,
C1orf105, HLA-G, KCNA7, CCNA1, PHACTR3, CTSO, PENK, TMEM31, HK3, UTS2B, PRR35, ITGB3, CRYBA1, COL9A2, ANKRD55, HTR1B, DMRT2, PRH2, ART1, LCNL1, ITGBL1, A3GALT2, NPPA, PIK3C2G, APOH,
ALAS2, ANKRD33, FZD1, IL13RA2, PPEF2, OR8H1, SPRN, LST1, LCP2, ANKRD2, SYTL4, ARHGAP20, SNTN, HBA1, MMP3, ST18, FUT6, LIN28B, ILDR1, ACVR2B, B3GALT4, ZRSR2, WNT5A, DNAJC5, LMAN2L,
INTS6, ERCC4, NAAA, OSER1, NRG4, H4C14, SPAG4, PCED1B, CYB5R4, UBE4B, TMEM260, CMC4, PLN, PRKCA, KCTD11, MPP3, TMEM154, GABRD, ICAM1, IHO1, POLE2, HIBCH, VPS50, RCHY1, DIPK2A,
ZMYND8, PODXL2, MTMR11, IFNAR2, TAF15, SRGAP2C, IFI16, PCDHGA5, ZNF701, ZNF597, NFE2, TRIM21, SAMSN1, SYNGR3, SHMT1, SERINC3, CDK13, DHFR2, SERINC5, H2AC16, BBOF1, BTBD8, KIF14, PREX2, SAXO2,
DCAKD, ALG6, MARS1, C5orf15

Decreased expression (142):
MANSC4, NAT16, POMC, PTPRB, CXCL16, RORC, GBA3, AURKC, FNDC8, PADI4, C11orf96, HSPA1L, NOX1, ISM2, OLFM4, PAX7, TAL2, LYNX1, SHISA7, TLDC2, PCDHGA11, TMEM221, GRM6, TOMM20L, SPINT4,
RSPH6A, CD19, OAZ3, AKNAD1, ENTPD3, AOC2, GPR68, GBX1, ERFE, TMEM196, AGAP2, BMP8B, SEL1L2, ITGA10, C1QTNF1, POU2F3, KLHDC1, EFNB1, MPPED1, SLC25A34, LAG3, COX6B2, RABGGTA, MAN1A1, RPS7,
DRP2, SLC5A4, COQ9, NBPF20, PCNP, BDNF, SYS1, MEAF6, ZNRF2, IMPDH1, DOC2A, USP34, DYNC1H1, LAMTOR4, TENT2, TMOD2, EPS8L2, AXIN2, FLOT1, RPL10, REL, SLC25A12, FAM110D, DGAT2, IFI35,
CHL1, LMOD1, CBFA2T2, PPOX, RNF26, PDRG1, DNAJB5, SPARC, RPGRIP1, TMEM191C, MYO1H, KCNJ3, FGF22, MTTP, AIFM3, AGTR1, SERF1A, CERCAM, TEX29, ZNF471, SPATC1L, UBL4A, RTN3, MSANTD3, EPHA7,
SRPRA, DYNC2I2, DOCK2, CDH9, CD74, SOS2, XPNPEP1, FIGNL1, NPM1, SDHA, GEM, KLHL26, TSPAN33, XNDC1N, RPL7A, TRAF1, P2RY12, UQCRHL, PDPN, RAB3IL1, SELENOH, IRX2, CCDC71, CNMD, CEACAM1,
FTL, HECW2, MRPL1, PRSS48, TJAP1, SAT1, GTF2H4, ZNF346, DENR, KHNYN, AIMP2, MTFMT, MANBA, CCNI, THNSL1, RAB37, SGTA
